Gene set: tretinoin-1548
Species: Homo sapiens
Database: Harmonizome dataset CMAP Signatures of Differentially Expressed Genes for Small Molecules
Set type: small molecule perturbation
Association: gene-small molecule associations by differential expression of gene following small molecule perturbation
Measurement: gene expression by microarray

Increased expression (100):
MAN1A1, BCL3, UPB1, PPARD, ENPP2, MYBPH, SQSTM1, RAB31, CYP26A1, PGD, SLC16A7, DHRS3, TMT1A, GAS7, USF2, TRIB1, RHOBTB3, HCAR3, EFNB2, SLA, JUN, ADD3, RHBDF2, ARG1, FAM13A,
INAVA, RETREG1, TMEM156, NRIP1, AHR, HPCAL1, SAT1, TNFAIP6, NCF1C, CXCR4, BCLAF1, BCL6, ARHGEF3, CEBPB, PIK3CG, SMAD3, EIF1B, POLD4, SEL1L3, ENAH, CREG1, CYP1B1, TBL2, BCL2A1, CD300A,
PSAP, ZEB2, CTSB, SLC2A5, PLIN2, TREM1, SOAT1, PLCB2, ABCA1, MAFF, LIF, CD1D, HOXA5, ENDOD1, BICRA, HBEGF, G0S2, PTGES, AIM2, ANGPTL4, ACSL1, CD38, PPP1R16B, SERPINB1, NINJ1,
TGM2, GCLM, FGR, SMOX, PLOD2, ITGAM, LCP2, ICAM1, MAFB, KCTD12, CCL20, POR, GPRC5C, CCL2, PDLIM5, COLEC12, PLEK, P2RX5, BAG3, LILRB2, ID1, TIMP1, CCR1, SLC2A3, ADM

Decreased expression (99):
PRR3, EIF2B3, NACC2, MTG1, TARP, DNAJC3, CHAC1, BCL11A, NOL8, GPD1L, PYCR1, CLEC5A, ARID5B, UBIAD1, MPV17, GMPPB, GLRX5, E2F6, COA7, BYSL, ADGRA3, SCO2, METTL9, RPIA, USP5,
FOXK2, TBL3, GNL3, MAPK10, PRG2, KCTD15, POLR3E, TULP4, UCK2, RRS1, IMP4, URB2, NOL6, WDR43, HSPBP1, ECD, PUS7, PFAS, UTP20, PUS1, RPP40, ANKRD28, SPR, PTGES2, NT5DC2,
KCNN2, LMNB1, TLE5, NIP7, CA2, PPAN, DDX21, FARSA, POLR1G, PSAT1, STRA13, TMEM177, NME1, CST7, TLR2, MRPS34, MYC, RUVBL1, TWNK, NPM3, PRDM13, PES1, ABT1, ADSS2, CEP85,
LAS1L, RPE, RLIG1, UNG, RABEPK, BMS1, NUCLEOLIN, SLC39A4, CD69, ANXA6, TRAPPC2L, LARP1, BTK, RRP1, SLC39A14, WDR3, MRTO4, CBX6, ANTKMT, PWP2, DKC1, WDR77, TERT, LAMP5
